Gene list: SELPLG
Species: Homo sapiens
Database: Harmonizome dataset LINCS L1000 CMAP CRISPR Knockout Consensus Signatures
Description: selectin P ligand. This gene encodes a glycoprotein that functions as a high affinity counter-receptor for the cell adhesion molecules P-, E- and L- selectin expressed on myeloid cells and stimulated T lymphocytes. As such, this protein plays a critical role in leukocyte trafficking during inflammation by tethering of leukocytes to activated platelets or endothelia expressing selectins. This protein requires two post-translational modifications, tyrosine sulfation and the addition of the sialyl Lewis x tetrasaccharide (sLex) to its O-linked glycans, for its high-affinity binding activity. Aberrant expression of this gene and polymorphisms in this gene are associated with defects in the innate and adaptive immune response. Alternate splicing results in multiple transcript variants.[provided by RefSeq, Apr 2011] (NCBI Entrez Gene Database, 6404)
Link: https://ncbi.nlm.nih.gov/gene/6404
Set type: gene perturbation
Association: gene-gene associations by differential expression of gene A following perturbation of gene B
Measurement: gene expression by L1000 assay

Increased expression (250):
ZDHHC6, GOLM1, DNAJA3, RPL10, SFRP1, MAOB, TFF1, ABLIM1, AKR1C3, HSPB8, GOLGA8A, CPE, SLC6A8, P3H2, CPS1, LUC7L3, PAN2, ABLIM3, MTUS1, CXCL9, TIA1, NAV2, AKR1C1, EDRF1, ID1,
SLC35E2B, TMSB15A, NINL, CCNL2, IGF1, NKTR, P4HB, MXI1, CPB1, MGP, SULT1C2, TUG1, EPB41L3, IGFBP5, CROCCP2, DACH1, IMPA2, KIF20A, ELP1, LPCAT1, CTBP2, IL32, ACADVL, PNN, ENPEP,
HMG20B, SPOCK1, PRDX2, AKR1C2, ADIRF, DCHS1, HNRNPA1, ANO10, NBL1, NUP85, IRS2, EIF5B, SRSF1, GALNT7, PRUNE2, ZNF638, PNISR, PDZK1, MTMR11, UNC13B, VNN1, OSBPL10, SERPINE2, RBPMS, TBX3,
ALB, TNS1, GBP2, PIEZO1, RSRP1, KCNS3, CTSA, TBL1X, GOLGA8H, IRAK1, ERAP2, UBR4, CXCL11, MARCHF8, ARNT2, MAF, PHIP, USP7, NETO2, TLE4, GLG1, PGD, PILRB, ZNF83, ECHS1,
ACSL1, FHL1, TTN, INPP5A, CBR4, NUP107, CD40, KANK1, DES, CXCL14, GREB1, FKBP4, CHEK2, MARF1, NR3C1, BCAP31, NR4A2, SPG7, MTARC1, ALDH3A2, PFKM, LRP2, PCMTD2, TATDN2, COL4A3,
POLG2, CDC25B, SLC7A8, EIF3B, TMEM158, MMP2, SLC7A7, AOC3, BMP2, CSAD, CD36, ODC1, FAM120A, ARGLU1, AKR7A2, PRP4K, AOX1, MAP7, GSTA1, AHNAK, ARHGAP29, ACTA1, UPF3A, GAL, CD46,
NEMP1, IRF8, HNRNPH3, TIMELESS, PAXBP1, CREB3L2, SLC38A1, MST1, DDIT3, RERE, COL1A2, BAG3, EPHX2, MAP3K5, GUSB, CXCL10, ARG2, ESYT1, SLC16A1, KCNJ16, FUBP1, SLTM, PHKA2, LUM, NPIPA1,
CES1, METTL3, SLC25A28, PBX1, LGR4, LSM5, CDC37, PKD1P1, ACAA1, EIF6, CDK5RAP3, DNAJC12, MYL1, ACTC1, GSAP, KRT18, STAT6, GABBR1, PIK3C2B, RASA4, HYAL1, CADPS2, TNNI2, PPFIA1, ABCB6,
BHMT2, IKZF1, ESPL1, PPP1R3C, CKM, CNPY2, CUX1, ADCY1, TAF1D, CDC42EP3, BTAF1, PCLO, COQ9, ACP3, OAS1, CDIPT, MIOS, TST, ABCC5, PLEKHA1, KL, PCSK5, HOXC6, SLC27A3, PAPOLA,
CITED2, MACF1, PRC1, CRABP2, SEMA3C, CARD10, CDK11A, KLHL41, TNNC2, LONP2, SRGAP3, AKR7A3, CEP15, KMT5B, PDCD11, SCUBE2, SMC1A, PDZK1IP1, OFD1, IDH3B, BRD8, PMS1, DGKD, SEMA6A, CSGALNACT1

Decreased expression (250):
S100A9, S100A8, GAPDH, SYNGR3, CXCL8, LTF, KRT14, S100A7, CD59, HTRA1, DSP, EIF1AY, KRT5, MMP9, S100B, MMP12, KRT15, NRN1, PUF60, LCN2, FCGBP, THBS1, TPM4, RPS4Y1, S100A2,
KRT23, CASP2, SCRG1, CD48, NAMPT, MUC5B, PMP2, FABP7, MLF1, EMP1, FOXG1, CTNNAL1, RCAN1, REEP5, CHI3L1, RGS4, CD14, FEZ1, FPR1, COMMD8, TYROBP, AUTS2, ARID4A, GSTO1, PERP,
GGH, FABP5, FAM107A, ATF3, HNRNPL, PENK, FTH1, AREG, PITX3, PI3, ITM2C, RSL24D1, PLBD1, AQP9, NUTF2, SUMO3, DOK5, ENC1, CSTA, PDP1, IFT25, PTPRZ1, SLC7A11, MUC16, F2RL1,
TIMM8B, GADD45A, COQ10B, VAV3, COL6A2, SNAI2, DNAJB9, DCK, APOD, CST7, GLTP, GPRC5A, FOXD1, SRGN, DIMT1, CHIC2, DDX3Y, BHLHE41, MREG, BCL2A1, NT5E, ADORA2B, WASL, SLPI, KLK5,
GMFG, GOLT1B, MMP10, CDK2AP1, IGLL1, COPS4, IRF4, LAPTM5, FCER1G, GARRE1, CTNNB1, PGK1, CLEC11A, GUCY1B1, TIMM9, DDX11, KDM5D, ICAM2, BATF3, ANXA1, RBM7, CYRIB, ARMCX3, TCN1, DNAJC6,
COX7A2, FGFR3, CNIH1, BCAT1, C1QB, UBE2W, DARS1, FGFR1, MNAT1, CGRRF1, PTK2B, ZG16, CHCHD2, JMJD6, SELENOF, AZIN1, KCTD12, SELENOT, FOXC1, BCL10, IL18, F2R, SMAD7, OSTF1, CYP1A1,
MAD2L1, CTSK, RPS25, COX7A1, FOXJ1, LEFTY1, PMAIP1, BPIFA1, SERPINB3, CD99, GFAP, ATP5MG, GPM6B, NTAQ1, PIK3R1, SLC2A3, FCN1, EAPP, SDHD, ZNF226, CDC42SE1, GLUL, PPA1, CTSZ, LITAF,
ARG1, LYPLA1, NSA2, TMEM47, PJA2, NOTCH3, LORICRIN, PSPH, MYL12A, BBLN, PKP2, RNASE1, RAB33A, STK38L, LST1, CD58, CLN5, HAS2, OLFML2B, ITM2A, PGGT1B, APIP, AP1S2, COX7B, CLCA1,
NSG1, VSIG4, FAM162A, SELENOP, CRIP1, MAP1B, SAR1B, DCTN3, RAMP1, CTSD, RP2, RUNX3, AK4, HSPA14, RDX, TACSTD2, LAMTOR3, CDH11, FERMT2, MYL12B, ALOX5AP, ITGB4, GAP43, B4GALT6, ID3,
TXNL1, CMC2, PLP1, RPS27L, KRT6A, KRT7, ERAP1, TFRC, RPL23AP7, CAPZA2, HEY1, TMPRSS4, BEX4, CEBPG, DENND1B, QPRT, PIPOX, ATP5F1C, C1D, AHR, LGALS9, CD300A, C1orf54, NIP7, SPRY2
